BRD-A32595718_CVF-CSC-7 BRD-A32595718_A549_6.0_h_10.0_um
Homo sapiens, Harmonizome dataset LINCS L1000 CMAP Signatures of Differentially Expressed Genes for Small Molecules

Set type: small molecule perturbation
Association: gene-small molecule associations by differential expression of gene following small molecule perturbation
Measurement: gene expression by L1000 assay

Increased expression (56):
- FUT1 (fucosyltransferase 1 (H blood group))
- CXCL13 (C-X-C motif chemokine ligand 13)
- CHAC1 (ChaC glutathione specific gamma-glutamylcyclotransferase 1)
- CLU (clusterin)
- BZW2 (basic leucine zipper and W2 domains 2)
- CHI3L1 (chitinase 3 like 1)
- GSN (gelsolin)
- TMEM176A (transmembrane protein 176A)
- TSC22D3 (TSC22 domain family member 3)
- LAP3 (leucine aminopeptidase 3)
- PDLIM1 (PDZ and LIM domain 1)
- APOD (apolipoprotein D)
- PLAAT3 (phospholipase A and acyltransferase 3)
- RNASE1 (ribonuclease A family member 1, pancreatic)
- 1060P11.3
- IGKV4-1 (immunoglobulin kappa variable 4-1)
- MGLL (monoglyceride lipase)
- FLOT1 (flotillin 1)
- IFITM1 (interferon induced transmembrane protein 1)
- TRIB3 (tribbles pseudokinase 3)
- IFRD1 (interferon related developmental regulator 1)
- NR4A2 (nuclear receptor subfamily 4 group A member 2)
- AZGP1 (alpha-2-glycoprotein 1, zinc-binding)
- SEL1L3 (SEL1L family member 3)
- TXNIP (thioredoxin interacting protein)
- PTGS2 (prostaglandin-endoperoxide synthase 2)
- NFIL3 (nuclear factor, interleukin 3 regulated)
- NIBAN1 (niban apoptosis regulator 1)
- TMEM176B (transmembrane protein 176B)
- ACSL1 (acyl-CoA synthetase long chain family member 1)
- GATA6 (GATA binding protein 6)
- ENPP2 (ectonucleotide pyrophosphatase/phosphodiesterase 2)
- KLF9 (KLF transcription factor 9)
- TSPAN13 (tetraspanin 13)
- IL17RB (interleukin 17 receptor B)
- TRAF5 (TNF receptor associated factor 5)
- XIST (X inactive specific transcript)
- RHOB (ras homolog family member B)
- CHRDL1 (chordin like 1)
- DUSP1 (dual specificity phosphatase 1)
- MTSS1 (MTSS I-BAR domain containing 1)
- TFAP2A (transcription factor AP-2 alpha)
- IGFBP7 (insulin like growth factor binding protein 7)
- EPAS1 (endothelial PAS domain protein 1)
- STC2 (stanniocalcin 2)
- INSIG1 (insulin induced gene 1)
- XBP1 (X-box binding protein 1)
- DDIT4 (DNA damage inducible transcript 4)
- GRIA2 (glutamate ionotropic receptor AMPA type subunit 2)
- CBS (cystathionine beta-synthase)
- PMAIP1 (phorbol-12-myristate-13-acetate-induced protein 1)
- COLEC12 (collectin subfamily member 12)
- RHOBTB3 (Rho related BTB domain containing 3)
- GADD45A (growth arrest and DNA damage inducible alpha)
- ATF3 (activating transcription factor 3)
- SCD (stearoyl-CoA desaturase)

Decreased expression (27):
- ID1 (inhibitor of DNA binding 1)
- SLPI (secretory leukocyte peptidase inhibitor)
- LTBP3 (latent transforming growth factor beta binding protein 3)
- SHQ1 (SHQ1, H/ACA ribonucleoprotein assembly factor)
- CA2 (carbonic anhydrase 2)
- DUSP22 (dual specificity phosphatase 22)
- CDCA4 (cell division cycle associated 4)
- AK1 (adenylate kinase 1)
- FERMT1 (FERM domain containing kindlin 1)
- DLK1 (delta like non-canonical Notch ligand 1)
- HSPA1A (heat shock protein family A (Hsp70) member 1A)
- SELENOW (selenoprotein W)
- YWHAB (tyrosine 3-monooxygenase/tryptophan 5-monooxygenase activation protein beta)
- HSPA8 (heat shock protein family A (Hsp70) member 8)
- CDC25A (cell division cycle 25A)
- RNASET2 (ribonuclease T2)
- PDIA3 (protein disulfide isomerase family A member 3)
- LZTFL1 (leucine zipper transcription factor like 1)
- MTDH (metadherin)
- PDGFA (platelet derived growth factor subunit A)
- GLIPR1 (GLI pathogenesis related 1)
- PSD3 (pleckstrin and Sec7 domain containing 3)
- KRT7 (keratin 7)
- TCTN1 (tectonic family member 1)
- FCGBP (Fc gamma binding protein)
- EMP3 (epithelial membrane protein 3 (MAM blood group))
- BAD (BCL2 associated agonist of cell death)
